ELAVL2 NPC Knockdown GSE69092
Homo sapiens, Enrichr library RNA-Seq Disease Gene and Drug Signatures from GEO

Study: GSE69092
Set type: genes differentially expressed between conditions of a GEO RNA-seq study
Resource: http://www.ncbi.nlm.nih.gov/geo/

Up-regulated or higher (495):
HIPK1, CTNND2, WDFY3, ANOS1, GOLM1, VMA21, DPYSL3, SPON1, AZIN1, HUWE1, DDX6, WSCD1, CLU, NSG2, ARHGEF12, DCLK1, CPNE3, PAICS, F2R, FAT1, NOTCH2, SRGAP2C, CYBRD1, ILDR2, CNN3,
CMTM4, SRGAP2B, TPP1, ENAH, XRCC5, MT-ND5, ARHGAP35, RAP2A, SLC1A2, LMO4, NFIX, SLC44A1, PRCP, CSPG5, SMAD4, NF1, IGSF3, EID1, IL17RD, GLUL, DAG1, RPL17-C18orf32, TNPO1, CADM1, EXTL3,
DTNA, EFCAB14, GFAP, NEO1, WWTR1, TMEM178B, DENND5A, PSAT1, TBC1D5, ZNF423, EIF1AX, HSD17B12, XPR1, SALL2, PCDH10, SLC1A3, PXYLP1, GPM6B, PAM, ZNF91, PAFAH1B2, RTN3, ITGB8, GPR137B, ARPP19,
LONRF2, ST8SIA3, ATP6V1A, KCTD20, SORL1, ABHD4, NCKAP1, UBL3, BTBD1, CBX5, KCND3, KITLG, RNF11, FHL1, RAB31, ZFP36L1, PPP1CB, ZKSCAN8, PLP1, EIF3C, FBXW11, FAM168A, SYNM, ADAR, NDFIP1,
GAB1, KIF1B, C14orf132, RDX, CKAP5, TMEM248, ZEB1, KDM3B, MSN, ARHGEF26, TMEM106B, IPO7, NCOA4, YWHAE, PCDHGB7, SH3GLB1, JAM2, CXCL12, FAM168B, PTPRG, C3orf70, MARCKS, IL6ST, DDB1, GOLM2,
B2M, TNKS, PCGF5, ANXA5, CLSTN1, SYT11, NPEPPS, LAMP1, LIMCH1, KDM5B, PSAP, WASF3, HEG1, AP2B1, TRIL, APP, RFTN1, ITGB1, MCFD2, EIF2AK2, SPIRE1, LRIG1, SAMD8, SEMA5A, ZFP91,
HACD3, PBXIP1, RB1, DPY19L1, PRKDC, TMEM131, SDC3, CTNNB1, ABLIM1, ATP9A, HNRNPK, TEAD1, ADD3, RRAGD, ZMIZ1, NDRG2, SBF2, SPTBN1, ATXN1, PTP4A2, BAALC, HIPK2, CDK2AP1, MT-CO1, TAB2,
CCND2, AFF4, RAB7A, LIFR, CYFIP2, HIP1, PLPP3, ADAM9, MLEC, MTSS1, TNIK, CERS6, MOXD1, ZBTB20, TSPAN11, SYT14, EPS15, CTNNA1, RPS3A, H3-3A, SGPL1, VCAN, KCNJ10, CAPRIN1, KHDRBS1,
YWHAZ, PBX1, NRCAM, TMBIM6, NUCKS1, BBX, PALLD, ANKFY1, UBR5, TJP1, CSRP1, NDUFS1, NAP1L1, SERINC5, EZR, SNX27, CIT, FGFBP3, TCEA1, TGFB2, RHOBTB3, CLIP3, ALDH6A1, AFF2, EPHB2,
NCOR2, ELOVL2, TKT, NUDT4, TMOD2, ERC1, PEA15, ALDH3A2, CUX1, SCARB2, LRRC58, TRIM2, SLC6A11, PPP2R2B, DBI, TOR1AIP1, TIMP2, FSTL1, RAB5B, DIP2B, PIK3R3, ZYG11B, HADHB, KAT6A, GJA1,
YWHAB, ARHGAP31, DCAF7, PLXNA4, FBXL7, HP1BP3, PTPRA, CALU, LRP1, MYO10, RHOA, FGFR2, FTL, LIPG, LAMC1, TPT1, PSD3, ZHX3, MOB3B, PTPRZ1, F3, SECISBP2L, PPT1, PURA, KIF5C,
MLC1, ADD1, PMP2, KCNN3, GABBR1, TMED7, AMER2, SPRED1, GNG12, LRP4, TMT1A, BICD1, CBL, UNC5B, ZBTB18, CALM1, TMED5, PJA2, IDS, ITM2B, MORF4L1, UBE2E1, ITPKB, MTURN, IGFBP5,
NGRN, RELN, PARP1, GNA13, CANX, RAB30, OGFRL1, ZNF106, ITGAV, PHLPP1, SPECC1, NFIB, CLIC4, MAP2, APLP2, C5orf24, GNA12, PHYHIPL, C1orf198, CRKL, GTF2IP1, ATP2B4, CRISPLD1, UBE2H, VGLL4,
SRI, TRIM9, SPRING1, EEF1A1, CDK6, NTN1, MAPK1IP1L, BMPR2, GSPT1, ADCYAP1R1, FABP7, NFIA, PAK2, POU3F2, CLTC, PRKACB, PRKAR1A, SMOC1, AQP4, BPNT2, MAP1A, GPR37L1, GNS, FAM3C, PRDX1,
ENC1, TMX4, NAV1, TSPAN5, PRUNE2, MAPT, PLEKHB1, SOX9, PEG10, GPM6A, CPE, DDAH1, ZIC1, HSP90AB1, SOX2, ARL4C, MEGF10, DSTN, ABHD2, TANC2, RAB14, TRAM1, BCAN, PAQR8, TFDP2,
GTF3C4, FAM199X, WASL, SLC16A1, CSNK1A1, RAB2A, CCNI, SORT1, FTH1, EIF4EBP2, EIF4B, ST13, NAV2, WNK1, HADHA, NUDT3, EPB41L3, EGFR, CLCN3, MSI2, ELOVL5, FZD3, PTP4A1, NEK6, FGF1,
UBAP2L, ASCL1, AP1S2, MMP14, SCD5, PRDX6, STAT3, RASSF2, STARD7, LRRN1, ZFR, ARHGEF6, ITGA6, SCRN1, AIF1L, ITGB5, DOCK1, FEM1B, C6orf89, IPO5, ZNF609, RAB6A, SOX6, ANK2, ABI2,
STOX2, RPL15, MAPK1, PURB, CDON, PREX1, QKI, SOX21, PTEN, TTC28, MTPN, DAZAP2, ANTXR1, CLSTN2, SLC35F1, CDS2, AHNAK, SETBP1, SREBF1, CAMK2N1, SEMA6D, NRAS, GNG2, DNER, AR,
HSPA13, STX12, MSANTD3-TMEFF1, EEF1G, ZEB2, VIM, PCDHGC3, MT-ND6, GPC6, ATP1A1, TRIM67, SETD7, LAMP2, GPRC5B, CTBP2, PTGFRN, HOPX, SCGN, TACC1, STMN2, ZMAT3, CADM2, SMIM14, ATP1B2, FMNL2,
SMARCA2, RGMA, SP8, SESN3, MKI67, TMED10, CERK, TOP2A, NBR1, FOXN3, TMPO, IGDCC4, GRIN2B, ABCA1, COLGALT2, SLC4A4, NDST1, ZFHX4, PPM1L, FAM171B

Down-regulated or lower (495):
ACAP3 ACAT2 ACIN1 ACTG1 AFDN AKAP8L AKAP9 ANKRD10 ANKRD12 ANKRD50 ANO8 AP2M1 APC2 APLP1 APOE ARGLU1 ARID4B ARVCF ARX ATP2B1 ATP5F1B ATP6V0C ATRX B4GALNT4 BAHCC1
BASP1 BAZ2B BCLAF1 BDP1 BEX3 BIRC6 BLTP1 BOD1L1 BPTF BRWD1 BTG1 C2CD5 CACFD1 CACNG4 CADM4 CALM2 CAMSAP1 CBX1 CBX3 CCAR1 CCDC14 CCDC88A CCNL1 CCNL2 CCT8
CD24 CD46 CDK5R1 CELF5 CELSR3 CEP170 CFL1 CHD1 CHD2 CHD9 CIC CIRBP CKB CLASP1 CLK1 CNOT2 CPSF1 CREBZF CRMP1 CSDE1 CSE1L CSNK1E CTBP1 CTTN CTXN1
CYTH2 DBN1 DCHS1 DDAH2 DDX17 DDX39B DDX3X DDX3Y DDX5 DHX15 DLX1 DLX2 DMPK DMTF1 DNAJA1 DNM1L DNMT3A DOP1A DOT1L DPYSL2 DPYSL4 DPYSL5 DST DUSP4 DYNLL2
EEF1D EEF2 EFNB2 EIF3A EIF4A1 EIF4A2 EIF5A ELAVL3 EPN1 ETV1 EVL EWSR1 FADS2 FAM171A2 FASN FBN3 FDFT1 FLNA FNBP1L FSCN1 FUS FXR1 GAD1 GANAB GAPDH
GDI1 GIGYF1 GNAI2 GNAS GOLGA2P7 GOLGA3 GOLGA4 GOLGB1 GP1BB GPC1 GPC2 GPSM1 GRIA2 GSE1 H1-10 H2BC21 H3-3B H3P6 HDAC2 HECTD1 HERC1 HGS HIF1A HIP1R HMGCR
HMGCS1 HMGN1 HMGN2 HNRNPA0 HNRNPA1 HNRNPA2B1 HNRNPA3 HNRNPD HNRNPDL HNRNPH1 HNRNPH3 HNRNPM HNRNPU HSP90AA1 IDI1 IGF1R ILF3 INA IP6K2 IRF2BPL IVNS1ABP JMJD1C KALRN KAT6B KCNQ2
KDM4B KDM6B KIAA0408 KIDINS220 KIF1A KIF21A KIF21B KIF26A KIF3C KIF5B KLC1 KLF12 KLF7 KLHDC8A KMT5B KTN1 LDB1 LDLR LENG8 LMBR1L LRP8 LSS LUC7L LUC7L3 MACF1
MACROH2A1 MAGED4B MAP1B MAP4K4 MAPK8IP3 MARCKSL1 MAST1 MATCAP1 MATR3 MAZ MBD3 MCF2L MEIS2 MEIS3 METRN MEX3A MICAL1 MIDN MIR9-1HG MLLT1 MLLT11 MPRIP MRFAP1L1 MT-CO2 MT-CYB
MT-ND1 MT-ND2 MT-ND3 MT-ND4 MT-ND4L MTATP6P1 MTCL3 MTRNR2L1 MTRNR2L12 MTRNR2L8 MVD MXD4 MYCBP2 MYL6 NACA NASP NCAM1 NDRG4 NEMF NIPBL NKTR NMB NPDC1 NPIPA1 NPM1
NUMA1 NXF1 OAZ1 OGA OGT OS9 PABPN1 PACS2 PAFAH1B1 PAFAH1B3 PARP6 PAXBP1 PCDH9 PCM1 PCSK1N PDZD4 PDZRN3 PFN2 PHF20L1 PHF3 PHIP PHLDB1 PI4KAP1 PKD1 PKD1P5
PLCG1 PLPPR3 PLXNA3 PLXNB1 PLXNB2 PNISR PNN POLG PPIA PPIG PPP2R1A PRMT2 PRP4K PRRC2A PRRC2B PRRC2C PSIP1 PTMS PTOV1 PTPRS PUF60 PXDN RAB11B RABEP1 RACK1
RAI1 RALY RANBP2 RBFOX2 RBM25 RBM39 RBM5 RBM6 RBMX RESF1 REV3L RICTOR RIF1 RIMKLA RIMKLB RND3 RP11-1212A22 RP3-403A15 RPL10 RPL11 RPL13 RPL13A RPL14 RPL17 RPL18
RPL18A RPL19 RPL23A RPL26 RPL27 RPL29 RPL3 RPL30 RPL31 RPL32 RPL34 RPL37A RPL39 RPL41 RPL6 RPL7 RPL7A RPL8 RPLP0 RPLP1 RPLP2 RPS10 RPS11 RPS12 RPS14
RPS15 RPS16 RPS17 RPS18 RPS19 RPS2 RPS23 RPS24 RPS27A RPS28 RPS29 RPS3 RPS4X RPS5 RPS8 RPS9 RSRC2 RSRP1 RTN1 RUNX1T1 SACS SBF1 SBK1 SECISBP2 SEMA6C
SENP7 SET SF1 SF3B1 SFPQ SH3BP2 SHTN1 SKIC3 SLC22A17 SLC25A29 SLC25A36 SLC25A6 SLC35E2B SLC39A6 SLTM SMARCA4 SMARCD1 SMC3 SMG1 SMPD3 SNN SNRNP70 SON SOX11 SOX12
SOX4 SPAG9 SPSB3 SPTAN1 SPTBN2 SREBF2 SREK1 SRSF11 SRSF2 SRSF3 SRSF5 SRSF6 SRSF7 STMN1 STRN4 SUGP2 SUN2 SYNE2 TAF15 TBC1D16 TCERG1 TCF12 TCF3 TCF4 TCP1
THOC2 TIA1 TLE5 TMEM151B TMEM259 TMSB10 TMSB4X TNRC18 TOP2B TP53I11 TPR TRA2A TRIM24 TRIM28 TRIO TRIR TSC2 TSC22D2 TTC14 TTC3 TTYH1 TTYH3 TUBA1A TUBB TUBB2A
TUBB2B TUBB3 TUBGCP6 U2AF2 U2SURP UBA1 UBA52 UBC UBE2S UCHL1 USP11 USP15 USP22 USP34 USP47 VASH1 WASH5P WASH6P WDR6 WNK2 WSB1 YBX1 YTHDC1 YWHAQ ZACN
ZBED5 ZC3H11A ZC3H13 ZDHHC17 ZNF117 ZNF146 ZNF266 ZNF292 ZNF300 ZNF316 ZNF33A ZNF428 ZNF445 ZNF638 ZNF644 ZNF704 ZNF711 ZNF84 ZRANB2 ZSCAN18
